# Zibotentan

Organism: Homo sapiens
Source: Enrichr library LINCS L1000 Chem Pert Consensus Sigs
Set type: genes differentially expressed after treatment with a drug or compound
Resource: https://maayanlab.cloud/sigcom-lincs/#/Download

Up-regulated or higher (247):
CADPS2, MSL1, MELK, PDZK1IP1, RNASE6, ACTA2, LAD1, PBX3, CLEC2D, SNAPC3, PTEN, CD1E, ZNF264, NEFM, LYST, CXCL1, CLEC4A, CRELD2, SOBP, TNFAIP2, GPM6A, KLHDC8A, CD1A, RAB5C, OAS2,
LAMP5, HNMT, ALCAM, GNAQ, CX3CR1, ATP6V1C1, UBE2G2, CADM1, DNAJC7, TNFSF10, NPIPB3, TNFRSF1B, FNBP1, AZIN1, PADI2, RNF167, REL, SPOP, CLU, CAPZB, NOLC1, SH3YL1, ARHGEF3, SRSF1, TFAP2C,
IKZF1, NLRP2, ANO1, NBPF10, EGR2, MED1, AHCYL1, SIRT3, IFI44, DTL, SOAT1, CXCL2, WT1, IQGAP1, UQCRC2, PRKCQ, TCTA, RCBTB2, MCOLN1, GDE1, YWHAH, LAMP3, LMNB1, SUCLG2, RBP1,
MICALL1, TNPO3, SLC35E1, METRN, RPS4Y1, DEFB1, GPR171, PDIA3, NCF2, KIF14, RHOC, GGCT, ALOX5AP, SERPINB2, NID1, AQP1, THBS1, CYP4B1, ESRP1, KDM5D, FOXL2, ACTB, TAF15, MCL1, STAT3,
HNRNPA0, AIDA, SELE, VANGL1, CDKN1B, ADCY7, SCUBE2, CD99, ZMAT3, RUFY3, ELF5, SNAP25, USP9Y, DLST, CHD9, BEX1, SFRP1, GIMAP6, PID1, SCYL2, ZNF652, FLNA, CHI3L2, COPS7A, IL1A,
GPR183, ATAD2, EXOC5, PODXL, PDLIM1, EIF1AY, LGALS3BP, PGAM1, FBXL12, ANKRD11, HSPA8, CCNA1, PPID, LRIG1, CLDN8, SELL, ZYX, TAF9B, TBL1XR1, ZNF654, MAOA, PHLDA1, ISG15, LPXN, ITPR1,
GPM6B, IFIT1, TGFBR3, SNCAIP, SLC4A4, GOLGA8H, CD9, CASP2, CLEC11A, NUSAP1, IARS2, TARBP1, PSRC1, SRC, CST7, P4HTM, ZIC1, AR, ASAP1, DNAJB6, OXA1L, ZNF426, LRRN3, ENTPD1, FZD1,
ADO, UBXN7, ERC1, FAIM, ADA2, GASK1B, CDH3, OXTR, FGR, LPAR6, APEX1, PHACTR4, LGALS1, SLC39A6, TRAF1, NFIB, SRPK2, MARCKS, ADAT1, LRIF1, GLIPR1, GALNT11, FGL2, ANXA6, RNF125,
IMPDH2, OLFM1, USP18, PEA15, ZW10, MX1, PRNP, CTTN, PTPN22, RSL1D1, ARL6IP5, LSM5, RAD23B, TMEM255A, TACC1, NOD2, COL4A5, CD93, IFI44L, ATXN1, RASGRP1, BAMBI, DSTYK, ACLY, CLTA,
GABRP, FUS, FYB1, TARP, DENND4C, CAPRIN1, LIG1, PDE4B, DLK1, EIF3M, SPATS2L, CHD8, TOB2, GREB1, RBM3, TACSTD2, SSBP2, GRB7, GNAI3, PEG3, ALDH1A2, DDX3Y

Down-regulated or lower (247):
PFKM, GADD45A, SLC67A1, APOC1, SIK1, LYL1, VPREB3, LIMS1, CYP3A5, GSTA1, SEMA3F, CD74, CD55, INHBA, TBC1D9, VAMP8, TENT4A, HDDC2, SLC2A5, TNFAIP6, SORBS1, SPRY2, AKR1C2, SLC7A1, JUP,
SPRED2, AZGP1, TFPI, TNS3, PPP1R1A, CTSL, ZMYM2, MME, RABAC1, CHST2, ALDH1A1, RBP4, KCMF1, GLA, TXNRD1, FAM13A, CEACAM6, TNNT1, THBS4, NXN, TIMP4, HS2ST1, LXN, MAP7, GPX3,
HEBP2, CRP, GCH1, UAP1, F2RL1, ELK3, OSBPL10, CD52, THBS2, ABLIM1, SLC14A1, CHI3L1, MCUR1, MT1M, LGALS4, CACNA2D2, SLC25A14, ATP1B1, CD79B, AKR1B1, LAMA3, TGM2, LOXL1, MET, PLA2G2A,
RGS13, ALDH3A2, LGR5, IGFBP3, SCGB1D2, BLVRB, TPSB2, GPNMB, IRS2, ISG20, SERPINB1, P3H2, FST, SINHCAF, LIMCH1, SERPING1, ACOT13, P4HA1, COL1A1, MAGEA6, CEACAM5, TIMM22, ASXL2, AGR2, PDE10A,
C1QB, MNT, MUC2, TRIM16, PPL, SCGB2A1, SLC20A1, TSPAN13, PPOX, SDC1, COL5A2, FLOT1, PFKFB3, PEMT, AMDHD2, SCARB1, GTF3A, TMEM176B, AKAP8, ECM1, HSPB1, DNAJA3, CRISPLD2, DNAJC12, G0S2,
HERPUD1, PLIN1, WTAP, AHNAK2, CACNA1A, MAGEA3, POSTN, AGFG1, FUCA1, TM4SF20, DACH1, CXCL9, CAMP, PLAAT3, ITPR3, SMC1A, AMIGO2, CCN3, LGR4, S100P, CDA, HSPB8, GCHFR, AKR1C1, TMT1A,
NPTX2, PLAAT1, ANGPTL4, MAMLD1, NR1H3, KDELR3, FADS3, CYP2E1, SLC38A1, ATP2B1, NNMT, CEP57, AOC1, ZNF395, IFRD2, MALL, GMDS, RGS2, SGK1, TIMM17B, TMEM160, LHFPL2, CHRDL1, RETREG1, MYO6,
TES, ATF3, CXADR, CD36, SLC2A1, STK39, MBOAT7, GDF15, MTA1, SLC1A1, SLC25A15, SMAD7, PERP, ADIRF, CD40, FAM114A1, DEPP1, GNG11, SLCO4A1, PHYH, CD163, CKS2, LYZ, KRT8, MAP3K7CL,
BGN, STX7, ID1, CYBA, PRKD3, FTH1, GPX2, TPSAB1, SLC38A2, COMP, EZR, CYP4F3, CLGN, TSPAN8, L1CAM, SLIT2, PIM1, IPO13, ASNS, CP, PCK1, LUM, TFF1, SYT17, KRT20,
GNAI1, PALM, MXRA5, CILP, IGFBP1, UCHL3, SEC14L1, DYNLT1, SLC39A14, AKR1C3, RARRES2, S100A8, TP53, ME1, ABCC1, TFF2, CRIP2, COL11A1, PSCA, DNAJC6, TM4SF4, CTSD
